Organism: Homo sapiens
Source: Harmonizome dataset LINCS L1000 CMAP CRISPR Knockout Consensus Signatures
Set type: gene perturbation
Association: gene-gene associations by differential expression of gene A following perturbation of gene B
Measurement: gene expression by L1000 assay

Increased expression (250):
ZDHHC6, PITX3, TYRP1, GAPDH, GNAS, SRPX, GLOD4, FABP7, POLG2, CRABP1, CXCL12, LGALS13, PUF60, TIMM22, KRT7, GABRP, CXCL5, PROM1, PCOLCE2, DCT, VCAM1, CHEK2, IKBKE, TOX, GPM6B,
POSTN, RRAGD, BAMBI, JCHAIN, ALCAM, PRAME, KCNJ16, OXTR, PTGER4, PMEL, SLC4A4, DUSP2, CYP1B1, LAT2, MT1F, DKK1, BBOX1, SCGB2A2, CCL5, MAL, AKT3, RAB29, ELF5, RGS4, ARMCX6,
ARMCX1, ADA, NXT2, DPYD, CD200, GATM, LMO2, EYA2, DLK1, SCGB1D2, PADI2, MYBPC1, MYO1C, PNMA2, LUM, DOK5, GLUD1, KYNU, CXCL14, GPR137B, MT1G, CLGN, PLAGL1, PDZRN3, SLC12A1,
ICAM2, CRYAB, MLANA, BCL2A1, SNX11, LTF, SOX9, CHI3L2, CD36, ZIC1, SCN3A, MIA, IER2, C1orf115, NAV3, HDAC9, MUC5AC, SERPINE2, SOX10, ANKRD27, CDH1, SRD5A1, CYP24A1, GTF3A, SUPV3L1,
CD69, PPIF, TSLIG3A, BCHE, FMO1, GLDC, CCN3, EMX2, ROPN1B, PDE1A, DEPP1, PHACTR1, APOC2, MFAP3L, PHF11, AMDHD2, GPRC5B, PTN, TFF1, STK38L, MLH1, CST6, IFIH1, NTS, RPS5,
NKG7, HNMT, RPP40, MMP7, FGF1, GSAP, GALNT1, CHI3L1, ZBED8, NOP53, TMEM158, RUNX3, CEP15, MT1H, AHNAK2, DDX11, ARMCX2, CDH2, G6PC1, TMEM255A, GSPT2, PIP4K2A, MCUB, FBP1, CCT4,
PGAP3, RGS1, LCK, ANK2, NLGN1, LOC730101, UGT2B28, SMURF2, CAPN6, ADO, SGCE, STEAP1, IFIT5, MT1X, SYNM, MYH3, CX3CR1, C1orf54, SHQ1, DSP, SOSTDC1, AMPH, DYRK4, SEMA5A, VEGFC,
GPN1, PEPD, RCAN1, HPGD, RGS20, RHOQ, CAPN3, THBS2, GOLGA8H, TPH1, LGALS3BP, ADGRE1, KARS1, DUSP22, SOX11, SCPEP1, VDAC3, SRGN, PLP1, RPL36, SLC13A1, FOXG1, PFKP, SPART, FBXO11,
CALML5, GCA, CPS1, MLPH, ATRAID, HMGN5, ACSL4, PSMB9, SHOC2, LOC283683, ACVR2A, FKBP11, PDGFRA, ZNF410, AK4, XYLT1, SHISAL1, S100A7, VIM, MACIR, MBL2, MMRN1, PSCA, STX8, EEF1D,
GSDME, ZBTB10, SERPINB2, TCEAL2, CXCL6, RFTN1, MCTP1, MRM3, PAPPA, PRKCA, DCAF17, ORC5, KCNN2, PLGRKT, SLC5A6, OLFML3, NRN1, IFIT1, LGALS3, HEY1, FOS, SLC7A1, TBC1D31, FGFR1, ZNF518A

Decreased expression (249):
SYNGR3, RGCC, PTK2, MAP7, PRDX2, ARHGEF12, SELENOP, TGFBR2, ITGA6, CADM1, SIRT3, FILIP1L, SDC2, LEF1, NBPF10, VWF, CEACAM6, F13A1, CYP2B6, TPSAB1, AGR2, TCF4, SPARCL1, CDS1, ID3,
CUX1, TIMP3, GLUL, TBC1D9, AKR1C1, CTSZ, RNASE1, CPE, TSPAN13, FASN, MECOM, ANXA3, YAP1, HACD3, FGFR3, ZKSCAN1, KRT18, S100A9, PLA2G2A, ELL2, CACNA2D2, ARPP19, EXPH5, RHOB, ID1,
AREG, PRKCZ, WSB1, SCD, MLXIP, CHKB, CCL14, CLDN1, MYO1B, TPM4, GAB2, MYO5C, PERP, ZBTB35, CST3, KIF5B, TAGLN, HP, SCARB2, IL6ST, NFATC3, SERPINA1, PGGHG, PHACTR2, EIF4G1,
CPA3, AKR1C2, AEBP1, RHOBTB3, NR4A1, GAS6, RDX, PELI1, CD163, PTPRN2, CDA, G0S2, CAV2, DHCR24, SFRP4, CD99, CYP4B1, KMT2A, CASP2, H1-0, FBLN1, MPZL2, TRAM1, C1QB, ETS2,
RASA4, HIC2, FLT1, THBS4, GUSBP3, DYNLL1, COL15A1, ADCY1, ITPR3, LYZ, RC3H2, PAXIP1, CLC, CRK, SCD5, AP1S1, SEPTIN10, UCKL1, MERTK, ABCC3, TMEM204, GPATCH8, PCSK6, STX3, SIK1,
MMP2, MMP9, CASK, C1QA, EZR, PDGFC, SLC35D1, CAMK2N1, CD14, FOXF1, FCGRT, APOA1, GNA11, ALDH1A1, KLF7, AKAP17A, JUP, ULK1, TGFBI, CTDSP2, DCTN4, COL4A2, CKS2, ARID1A, RIN2,
ZNF423, PUM1, NXN, ACAT2, SMARCC2, CSNK1A1, IPO7, ATP8B1, SOX4, CAV1, AHCYL1, SLC39A6, PILRB, GABRE, RAB20, NELL1, ACSL1, TOB2, S100A2, CHST15, NDRG1, TYMS, SLC27A2, ATP2A2, SYBU,
NEFH, PLXNB2, CNTN1, IRS1, FOXO1, DBN1, EXOC5, CDC42, ZBTB16, UBE2B, CYP1A1, DOCK9, NEAT1, TCN1, FAF2, KLF13, MAOA, PDZD2, TMT1A, PGD, RGS5, HLA-DPA1, NR4A2, EEF1A2, TTR,
SF3B4, UBE2H, CLU, SHC1, MYC, PCSK5, EPAS1, PAGE4, OPHN1, FOLR2, AGRN, CIT, TNK2, GPRC5A, TBC1D9B, BICD2, ESRP2, MAML1, MCL1, RPS6KA5, COL18A1, BTBD3, RAB11FIP1, ESYT1, AUTS2,
SERINC5, CCNL2, TSC2, FCER1G, MIR22HG, KIF14, RNPEP, SCAF11, VIL1, GDE1, FCGR2A, KIF1B, UTRN, CEACAM5, ZBTB20, RNF44, ZNF652, ADGRF5, FKBP5, CCND2, ELN, ANKFY1, MDK, PCLAF

Set: TAFAZZIN
Link: https://ncbi.nlm.nih.gov/gene/6901
